# GSE85880,GSE85881 4 V 1 TRETINOIN HUMAN

Organism: Homo sapiens
Source: Enrichr library RummaGEO DrugPerturbations 2025
Set type: genes differentially expressed after treatment with a drug or compound
Resource: https://rummageo.com/

Up-regulated or higher (424):
GNAZ TSEN2 QDPR VPS4A RPS11 GLI3 PRRG1 CPAMD8 NECAB2 WDR6 ARPIN-AP3S2 NEUROG2 WDR47 CDH12 SLC60A1 GPR161 VSTM2B AS3MT MARCHF9 CYP2U1 ANGPTL3 CNTN1 MZT2B MAPKAPK2 C2CD2
PPP2R3B PTTG1 TAF15 SLC15A3 ZNF280D MAP3K12 LHFPL3 FBL FIGNL1 ZEB2 DHX32 APBA2 CNTNAP3B DHX40 SLC37A2 REC8 GMCL1 SCUBE3 DOCK10 SCUBE2 NKAIN4 ETDA OXR1 RASL11B HOXA4
CWC22 ACSM3 PSPN HOXB3 CASKIN1 ZC3H12C GAL3ST1 BUB1B-PAK6 CFH PABPN1 TMEM109 GFAP SASH1 PNOC AASDH FYCO1 HNRNPA1L3 MEOX1 RTN3 ATOH8 MYBL1 FAT1 NBPF8 CELSR1 RLF
TMEM97 NHLRC3 STX7 CNNM2 TEX30 TIGD5 P2RY13 GRAMD1C MOB3B ARHGEF4 WNK3 RPS15 SERPINC1 DPYSL5 ACBD7 CNKSR3 GBX1 ETNK1 NSD2 CEP43 WASF3 DRAXIN ZNF609 DNAJA1 HOXD4
CEP70 ZBTB24 PERM1 SPCS2 GRIN2A LRRC31 RPL36A FRRS1L MPEG1 GLIS2 HOXC4 CERCAM SFI1 MYH7B ZNF22 CYP3A43 SPATA45 CCDC167 RPL28 STOX1 NBPF26 CENPV NUDT11 TPRA1 NTN3
TADA1 JRK EDN3 ATP5MJ PUM2 SNTB2 PAXBP1 MSL1 CEP192 PTGR3 ONECUT1 TRIM74 REEP3 TSHZ3 COX7C DHFR2 WWC1 RPL7A H2BC21 KIF1B RPS25 IMPG1 FGF14 HIRIP3 HOXD8
LSM11 ALKAL2 DOCK3 CBX1 KREMEN1 NTRK3 KIAA1586 CANX FAM161B GEMIN8 IGF2BP3 C2CD5 HNRNPH3 TEF CRTAC1 C14orf93 CC2D2A TTLL7 TMEM14A ASPM HNRNPA2B1 SYNJ2BP-COX16 ENGASE CXCR6 ABCD2
ZCCHC14 ZIC4 ABCA3 MICAL1 PKMYT1 POU2F1 TMTC4 GAS2L2 CDH4 EFCAB9 KIAA0408 STEAP2 SPAG9 CA4 ERICH4 SHANK1 VSTM5 SKA2 RPS28 LRIG1 STBD1 USF3 ADPRS COG3 ZNF420
DNER DLEU7 HEATR6 PIK3C2B HMGA2 SOX3 CEP78 PRICKLE4 EIF3L ZBTB47 LRRN1 SLC25A23 CTSZ PKNOX2 CLSTN1 SLAIN1 OTUD3 HOXA2 ATP5MC2 CBX6 HOXD3 CARHSP1 MON2 SPON1 MEPCE
SLC2A1 STPG3 BRD2 NRARP RHBDL3 GNPDA2 LZTS1 NRCAM BTBD3 LSM8 CELSR2 HOXB4 MEX3B RPSA HOXA5 CORO2B NRXN2 FNDC5 ALDH7A1 TANC1 HNRNPA1L2 STON1-GTF2A1L SNAP91 NAP1L1 CLU
EPB41L5 H2BC5 TARS3 PADI2 ATP4B OSBPL5 TMEM89 MEGF11 POMT2 TMEM200C LZTFL1 SLC44A3 TECPR1 RCBTB2 MOXD1 RETREG2 KCTD1 COQ8A DHX30 INCENP ZFHX3 SULT1C4 GPR20 TSPYL2 FANCM
LCTL OLIG3 RNASEH2C HOXB7 SULT1C3 URM1 CNIH4 STON1 CEP97 HOXB8 MTCL3 SNX8 SIRPA IFT80 GPR151 NAALAD2 TRIM2 ASRGL1 ZIC1 RPL23 TMEM107 POFUT1 ESD HOXD1 CDKL2
BSN LRTOMT STC1 PTAR1 HMGXB4 CIART SOX2 EPPK1 SRGAP2 RIC8B ALG6 MSTO1 HERC1 NEK3 MYO5A RNASET2 MSL2 STEAP1 PXMP4 CTDSPL SDHA VWA5B1 ANKFY1 PCDH8 FSTL1
KIF24 CASZ1 APOBEC3H IFNAR2 MCF2L GLT8D1 RAB6B MBNL1 PARP11 ZNF816-ZNF321P EXT2 TENT4A MED28 SLC25A26 NCOA2 HNRNPA1 ATP6V1B1 CA8 ZDHHC17 ACER2 FOXN4 CENPF RTL6 RAB23 EPB41L1
FAM90A1 RPL18 NMUR2 CIMAP1A HOXA3 CLYBL TMEM240 COQ7 RPS14 NEK5 PPY DMXL2 TRAM1 ITSN1 PHF6 RPL29 RPL23A CACNA1E PIP4K2A ITGB3BP CA14 PMVK PRKCB SUGP2 CIMAP1C
EML1 THAP5 ATRNL1 MKRN1 BLTP1 UCK2 SKI ZNF423 TIAM1 EPHB1 ERGIC3 KBTBD11 RPS3 SIK2 REV1 SEMA4D CATSPERG NAPEPLD GNS BCKDHB PIGM NCOA3 CHST10 PBK ZFYVE21
ZDBF2 CHST12 RASL10B BCL7A WDR54 RMDN3 GPR19 LRP6 FBXO3 NPY2R RPL21 MBNL3 FSD1L TESC CHD7 LAMP5 TSHZ1 ARHGAP11B PDPN UXS1 KMT2E NEK9 UBA52 SLC25A30

Down-regulated or lower (601):
CLEC9A, TMEM87B, NLRP2B, MGAT4C, ANGPT2, NETO1, TNNC1, EPB41L3, PRSS22, SLC2A3, MAGEB17, ZNF354A, RBM47, LAMB1, USP53, SERPINA7, BCAR3, SEMA3A, LMO4, FAM241B, CD274, PWWP4, COL5A2, INSYN2B, CDC42BPG,
VDR, REP15, ZSWIM4, TJP1, EPHB3, SPANXN4, CRLF2, PRRT1B, SLC16A13, ST14, CCKBR, BEX3, COL6A2, DDTL, ALDH1A2, SHC1, IRF2BPL, GALE, FSHR, DEFB125, LY6G6F, AMHR2, LAPTM4B, IFNE, PNPLA3,
C8A, ITM2C, MOB3C, GPR42, ITPRIPL2, CSF2RB, UBASH3B, LGALS1, OR8D4, SLFN5, F3, TFF3, CTAGE8, GSE1, ZNF600, GIPC2, FKBP9, PLK5, ITLN2, KRTAP5-11, GABBR1, KTN1, DVL3, REG1B, SLC22A3,
CES1, PAQR8, SEMA6B, GIMAP5, MAGED2, CHRND, WNT5A, ADAM19, OR8D1, ADTRP, C11orf52, ABLIM3, S1PR3, TNFAIP2, KLF18, ACTN4, CEP170B, PCDH15, TMBIM1, FOXG1, ANKRD30B, ASIC5, NEDD4, OR10A6, GABRG2,
C1orf210, GAS2, CDH15, TUBAL3, YIPF2, CLEC14A, RALYL, SLITRK3, CREB3L2, PLEKHG4, UAP1, SH2D4A, WFDC8, SHH, FCGR3B, MAML3, NCS1, AKR1D1, TMTC1, PRKAB2, HEY2, SNPH, WIPI1, COL6A1, SLC16A12,
SERTAD3, CCER1, CYP1B1, RIMBP3B, IL6, OR10G8, PAG1, PRSS58, ZNF90, AADACL2, SPACA6, TFPI2, JAK3, ECSCR, SLC27A6, TXNRD3, CCDC68, BLK, SLC27A3, FOXA2, ADAMTS15, VWC2L, GBP2, FOXC1, SLC39A7,
MCC, VGF, KCNK1, MMP15, ST3GAL2, STAT6, NFKBIA, PSKH2, ITGA5, ATP5MF-PTCD1, EGFLAM, GMPR, ICA1, TCAF2, GRAP2, CST1, S100A3, P3H2, KCNJ1, ZNF469, SRSF4, OR6T1, ZNF160, TMEM54, IRX6,
MMP14, PRKCH, MADCAM1, FERMT2, KRTAP4-9, SERINC3, PTGS2, AOAH, CLIC1, ABCD1, MFAP4, LPAR6, SAMD3, TMT1A, ASCL2, SMIM29, CALD1, TPTE, KANK4, MYCT1, DUSP5, TMEM217, SERPINB1, POLD4, GRPR,
SEZ6L, TLE5, ILDR1, TGFB1, KCNA5, RASGRP3, OR8B8, AMOTL1, PARP9, ABCA7, OR2M4, UNC5B, TPD52L3, TAC4, FAM184A, DLC1, KCNK16, DNAAF3, CLCF1, MID2, BMPR2, SYNGAP1, KRT3, CNN2, USP18,
LYL1, OR10D3, PTGDR, PRAG1, PAH, MYD88, C1GALT1, RGSL1, ARAP2, OR10G6, LILRA1, GPSM3, TDRD7, TRIM38, NPY1R, RASA3, SHE, PTER, MFSD6L, SOX4, NPY4R2, VWA5A, CHODL, LHX1, SIRAL2,
ILK, ANXA3, MPZL1, CCL25, SATL1, RNASE1, TSKU, ATP2B4, UGDH, GPR78, ETS2, ZNG1E, APPL1, GPR108, HAAO, DHX16, PTGER3, TNS2, INF2, OR4M1, LGR5, TIGD2, MMP23B, HLA-DOB, PIK3C2A,
ETV5, KCNQ3, PLEK, UBALD1, ATXN1, HS3ST3A1, TSPY10, TOR4A, HPN, SLAMF1, SH3GL1, THSD7B, OR8B4, S100A11, FOXP2, PDLIM5, SC5D, FGF10, OR1D4, NT5C2, ALDH1B1, TAGLN2, SPRY4, ELMO1, TCEAL8,
LTBR, KRT33A, PTPN6, IGSF10, KANK1, TIMP1, TMEM63A, FOXF1, KRT18, AFM, SOS1, HAS2, MSN, BNIP2, BCHE, GADD45B, SUSD1, PRNP, ENDOD1, WIPF1, HYCC1, MARVELD3, TRHDE, ITGA3, PPP1R15A,
BOK, DPP10, PTPN12, FAR2, AQP4, PMEL, ADCY8, RHBG, KRT5, SNTB1, LZTS3, HBZ, HID1, ZFP36, MCAM, MAP4K4, ENTPD3, FGFRL1, SACK1F, RGL3, PTPN20, TAX1BP1, ENTHD1, SLC4A3, AMY2A,
SIPA1L2, SERPINB5, FLNB, TEX264, TSPAN12, TMEM125, PCDH10, MAML2, HOOK2, RYR2, EPHB4, KCNJ5, ZPLD1, NHLRC4, RAB31, SLC5A9, HLA-DPA1, CLDN4, VCL, S100Z, OR2A12, PTK2B, STAP2, KRT20, CHPF,
SAMD9, DUSP6, DACT2, C10orf120, TIE1, PAPOLB, EPHA4, SERPINB6, ANO4, NPSR1, SACK1B, TUSC1, SLC9C1, PPP3CA, NEURL1B, GPR83, PDGFRA, SLC9A9, ZNF841, OR5B12, SCYGR10, ZNF480, CYYR1, ZNF792, FAM222B,
TGM5, ZBTB1, GAB3, UNC93A, RAB19, ELL2, NPFFR2, BRD4, GPX3, USB1, SHANK2, PSG8, MAST4, ARHGEF3, SOX17, GATA6, ZNF35, PCSK2, PON3, LAMB3, EPHA6, HSD11B1, THBD, TNFSF14, C14orf39,
EPOR, PTAFR, RNF208, DEFB107B, TMEM26, MACROH2A1, ATP11C, HMCN1, PKIG, MAP2K3, GPR88, FES, MRC2, NHERF2, SPATS2L, DUSP4, AZGP1, BEX5, DEFB135, OR2H2, IL13RA2, SPRY2, BAZ1A, APLNR, EXOC3L2,
RHOC, OR10G4, TRPV6, FLT1, OTX2, SHTN1, OVCH1, DCBLD1, BLACAT1, GJB4, FGD5, RUFY4, KDM4F, FGL1, BMP1, ARHGAP29, TRIM58, ZNG1F, TMC5, NBPF6, REPS2, BGN, EPN3, PITX2, CD164,
LASP1, OPRPN, CDC50B, RAB18, ITPRID1, MYORG, COPB2, PLXND1, ENG, RASIP1, GIMAP6, STK10, FRMD8, ESRRG, NTSR2, GATA4, KBTBD2, GATA1, ETS1, TMEM132E, RNF24, LAD1, TSPAN8, MAST2, TLR1,
FTSJ3, PCSK7, CAVIN3, ARHGAP31, OR5B21, SYNJ2, GJD3, EHHADH, ARHGAP23, COL17A1, ZSCAN5C, KDM7A, STEAP1B, SLC28A3, MFAP3L, ARHGEF15, CASP10, TGFBR2, GBA3, GIMAP1, ZNF615, KDR, UBL4B, PXDN, OR12D3,
IGFBP4, NAB2, PPFIBP1, MYO6, CDC42EP3, RNASE13, WDFY4, LHX9, ADAMTS1, TOP1, SLCO1C1, TSPAN15, STX4, RASGRP2, IL13RA1, AADAT, BCL2L2-PABPN1, UCN3, APCDD1L, CLDN16, CYB5A, SYNE4, CA10, MYT1L, SPACA5,
L3MBTL4, NDST3, RCOR1, RAB17, ZFP57, MIDN, PPP3CC, ARL14, ZNF804B, LDLRAD4, GPR37, TMC6, AXDND1, PDE9A, PROCR, COLEC11, NPR1, EPB41L2, MUC12, MYB, SMR3B, CGB2, ART5, RIPOR1, ERN1,
BCL6B, ARL4D, CHST9, TMEM200B, SERPINE2, PVR, SERINC2, C4orf50, GRHL2, OR51G1, PISD, KCNH8, NRP1, RNF25, NQO1, PRSS3, PLCD1, EHBP1L1, CALB1, CAPN12, CYP26A1, ESYT3, LRRFIP1, B3GNT9, TSPAN7,
PDPK1

Study: GSE85880, GSE85881
